CPC012 MCF7 24H-BRD-K82857306-10.0
Homo sapiens, Enrichr library LINCS L1000 Chem Pert

Set type: genes differentially expressed after treatment with a drug or compound
Resource: https://clue.io/

Up-regulated or higher (87):
ABCA5, ABCA6, ACAA2, ACKR4, ADA, ADRA1A, AGER, AHCYL2, AIRE, APBA1, APOA1, ARF6, ARHGEF10, ARIH1, ATRAID, AURKA, BAHCC1, BAZ2A, BBIP1, BCR, BIRC3, BMP10, C1orf35, C1orf56, CAPN10,
CARS2, CDK17, CDX4, CEP57, CEP76, CLEC7A, COPZ1, CUL9, CYP2R1, CYP51A1, DKFZP434C153, DLEC1, DRAM1, ECEL1, EIF4E, EIF4ENIF1, EIF5A, EPOR, FAM149B1, FAM153A, FKBP1A, GOLGB1, GPRASP3, GRM5, HAVCR1,
HTR3A, IL16, INHBE, KCNF1, KNL1, LDB3, LILRB3, LINC00574, LMO4, LPGAT1, MAP2K2, MEIS3P1, MMP1, MTMR7, NALF1, NEU2, NPRL3, NQO2, OGFOD1, OLFML2B, OXCT1, PIGF, PPP2R5D, PTPRJ, RABGAP1,
RPN1, TOX, TRAPPC2, TSPOAP1, UMPS, UTP25, WDR7, XK, ZNF443, ZWILCH, ZXDB, ZXDC

Down-regulated or lower (116):
ACOX3, ACTB, ADAMTS7, AGBL2, AGK, ALDH3B1, ALDOC, AMPD3, AMZ2, ANKRD2, AOX1, APOC4, APOD, ARHGEF3, ARHGEF9, ARRB2, ASGR2, ASH1L, ASIC2, ATN1, ATP2A3, ATP2C1, ATP5F1D, ATP8B4, B3GALT1,
BLK, BNC2, BRCA2, CALCRL, CALM1, CALML3, CALR, CALU, CAPRIN1, CASKIN2, CAT, CBLL1, CCL5, CD3G, CDK4, CDKN1A, CES3, CHRNG, CHTOP, CLEC16A, CLTB, CNOT4, CNTN2, COMMD4, DCAF6,
DECR1, DHRS12, DHX9, DNAH17, DOP1A, DSP, DUSP3, EEF1D, EGFR, EHMT1, ELAVL4, ELK4, EML3, ERC2-IT1, ETAA1, EXOSC1, EZH1, FAM117A, FEZ2, FLNA, FLT1, FMO2, FRZB, FZD7, GAR1,
GPD2, GRN, GTF2A2, HADHA, HARS1, HDGFL3, HFE, HSPH1, IQGAP1, KAT6A, LARP1, LSR, MNAT1, MTCL1, MYDGF, MYL9, NNT, NT5DC2, P4HA2, PGGHG, PIP4K2B, PKLR, RAB27A, RBM15B, RHOV,
SATB1, SQOR, STEAP1B, STUB1, SYPL1, TBP, TIMELESS, TM9SF3, TMEM267, TNIP1, TOPBP1, TPD52L2, ZNF10, ZNF132, ZNF451, ZNF586
